Organism: Homo sapiens
Source: Harmonizome dataset Carcinogenome Chemical Perturbation Carcinogenicity Signatures
Set type: small molecule perturbation
Association: gene-small molecule perturbation associations by differential expression of gene following small molecule perturbation
Measurement: gene expression by L1000 assay

Increased expression (18):
SNAP25 CBR3 MAP7 ST3GAL5 NUDT9 CRYM NSG2 GABRA1 SYN1 ATP1A3 SNAP91 GALNT15 SH3GL2 SNCB QDPR RGS7 WDR11 STMN2

Decreased expression (13):
PSMD10 YTHDF1 APOA2 ATG4A MT1X APOH ARPC5 CLCNKA FBXL12 RFX5 HEBP1 ZGPAT TMEM164

Gene list: CRCGN015_HEPG2_48H:E23
norethindrone 33.36 um perturbation at 48 h in HEPG2 (Carcinogenome)
